Gene set: CRCGN014_HEPG2_24H:H11
Species: Homo sapiens
Database: Harmonizome dataset Carcinogenome Chemical Perturbation Carcinogenicity Signatures
Description: scopolamine hydrobromide tri-hydrate 40.0 um perturbation at 24 h in HEPG2 (Carcinogenome)
Set type: small molecule perturbation
Association: gene-small molecule perturbation associations by differential expression of gene following small molecule perturbation
Measurement: gene expression by L1000 assay

Increased expression (17):
MAPKAPK5, CHN1, MOK, ABCC5, PPP1R13B, MLLT11, UBQLN2, MAMLD1, AMDHD2, RPP38, MEF2C, NUDT9, P4HTM, BAMBI, KIF20A, MAP7, CCL2

Decreased expression (14):
CDC20, HSD17B11, VAT1, TNFRSF21, IARS2, GDF15, ST6GALNAC2, FABP5, PCNA, OXA1L, FGFR4, SNX11, DDIT4, ELOVL1
